# CPC019 HEPG2 6H-cvf-csc-7 brd-a32595718-10.0

Organism: Homo sapiens
Source: Enrichr library LINCS L1000 Chem Pert
Set type: genes differentially expressed after treatment with a drug or compound
Resource: https://clue.io/

Up-regulated or higher (16):
- APP (amyloid beta precursor protein)
- C5 (complement C5)
- CCL25 (C-C motif chemokine ligand 25)
- CSN1S1 (casein alpha s1)
- DEFB1 (defensin beta 1)
- DHX38 (DEAH-box helicase 38)
- KCNF1 (potassium voltage-gated channel modifier subfamily F member 1)
- MVB12B (multivesicular body subunit 12B)
- NAP1L1 (nucleosome assembly protein 1 like 1)
- NUP62 (nucleoporin 62)
- PPP1R14B (protein phosphatase 1 regulatory inhibitor subunit 14B)
- PYCR1 (pyrroline-5-carboxylate reductase 1)
- SOX11 (SRY-box transcription factor 11)
- UTP14A (UTP14A small subunit processome component)
- ZWILCH (zwilch kinetochore protein)
- ZXDC (ZXD family zinc finger C)

Down-regulated or lower (3):
MISP, CCL5, CLSTN1
